Organism: Homo sapiens
Source: Enrichr library LINCS L1000 Chem Pert
Set type: genes differentially expressed after treatment with a drug or compound
Resource: https://clue.io/

Up-regulated or higher (114):
- AMACR (alpha-methylacyl-CoA racemase)
- DEPTOR (DEP domain containing MTOR interacting protein)
- MTSS1 (MTSS I-BAR domain containing 1)
- PDCD4 (programmed cell death 4)
- ZNF160 (zinc finger protein 160)
- CDKN1C (cyclin dependent kinase inhibitor 1C)
- NEAT1 (nuclear paraspeckle assembly transcript 1)
- TNS3 (tensin 3)
- SYBU (syntabulin)
- CD55 (CD55 molecule (Cromer blood group))
- MID1 (midline 1)
- CHAC1 (ChaC glutathione specific gamma-glutamylcyclotransferase 1)
- FXYD3 (FXYD domain containing ion transport regulator 3)
- C14orf132 (chromosome 14 open reading frame 132)
- TFF3 (trefoil factor 3)
- TMEM131 (transmembrane protein 131)
- ELAPOR1 (endosome-lysosome associated apoptosis and autophagy regulator 1)
- MARF1 (meiosis regulator and mRNA stability factor 1)
- SCGB1D2 (secretoglobin family 1D member 2)
- ALDH6A1 (aldehyde dehydrogenase 6 family member A1)
- NANS (N-acetylneuraminate synthase)
- RPL31 (ribosomal protein L31)
- STC2 (stanniocalcin 2)
- LAMB1 (laminin subunit beta 1)
- VPS28 (VPS28 subunit of ESCRT-I)
- MINDY1 (MINDY lysine 48 deubiquitinase 1)
- MARCKS (myristoylated alanine rich protein kinase C substrate)
- PRUNE2 (prune homolog 2 with BCH domain)
- CD46 (CD46 molecule)
- MEIS2 (Meis homeobox 2)
- CTSL (cathepsin L)
- TFPI2 (tissue factor pathway inhibitor 2)
- BACE2 (beta-secretase 2)
- ASMTL (acetylserotonin O-methyltransferase like)
- ITPRID2 (ITPR interacting domain containing 2)
- DAPK1 (death associated protein kinase 1)
- SRGN (serglycin)
- AGA (aspartylglucosaminidase)
- TSPAN12 (tetraspanin 12)
- MAN1A1 (mannosidase alpha class 1A member 1)
- PCCA (propionyl-CoA carboxylase subunit alpha)
- NUCB2 (nucleobindin 2)
- BTG1 (BTG anti-proliferation factor 1)
- SHANK2 (SH3 and multiple ankyrin repeat domains 2)
- PLAGL1 (PLAG1 like zinc finger 1)
- XBP1 (X-box binding protein 1)
- EHBP1 (EH domain binding protein 1)
- SPDEF (SAM pointed domain containing ETS transcription factor)
- GNE (glucosamine (UDP-N-acetyl)-2-epimerase/N-acetylmannosamine kinase)
- VAV3 (vav guanine nucleotide exchange factor 3)
- KAT6B (lysine acetyltransferase 6B)
- IFITM1 (interferon induced transmembrane protein 1)
- PDGFC (platelet derived growth factor C)
- SYT1 (synaptotagmin 1)
- NR4A2 (nuclear receptor subfamily 4 group A member 2)
- RCN1 (reticulocalbin 1)
- BASP1 (brain abundant membrane attached signal protein 1)
- NCALD (neurocalcin delta)
- DAB2 (DAB adaptor protein 2)
- SMARCA1 (SNF2 related chromatin remodeling ATPase 1)
- TFAP2A (transcription factor AP-2 alpha)
- IGBP1 (immunoglobulin binding protein 1)
- MBNL2 (muscleblind like splicing regulator 2)
- MET (MET proto-oncogene, receptor tyrosine kinase)
- N4BP2L2 (NEDD4 binding protein 2 like 2)
- DBT (dihydrolipoamide branched chain transacylase E2)
- TRAF5 (TNF receptor associated factor 5)
- PDE4B (phosphodiesterase 4B)
- CEACAM6 (CEA cell adhesion molecule 6)
- AGTR1 (angiotensin II receptor type 1)
- KDELR3 (KDEL endoplasmic reticulum protein retention receptor 3)
- CTH (cystathionine gamma-lyase)
- MTMR4 (myotubularin related protein 4)
- DNAJC12 (DnaJ heat shock protein family (Hsp40) member C12)
- SELENBP1 (selenium binding protein 1)
- SLC35E2B (solute carrier family 35 member E2B)
- NOP53 (NOP53 ribosome biogenesis factor)
- PYGL (glycogen phosphorylase L)
- PDE4C (phosphodiesterase 4C)
- SLC16A4 (solute carrier family 16 member 4)
- PLA1A (phospholipase A1 member A)
- AGR2 (anterior gradient 2, protein disulphide isomerase family member)
- FAM13A (family with sequence similarity 13 member A)
- RPL22 (ribosomal protein L22)
- LAMP2 (lysosome associated membrane protein 2)
- RAB40B (RAB40B, member RAS oncogene family)
- PHGDH (phosphoglycerate dehydrogenase)
- GALNT7 (polypeptide N-acetylgalactosaminyltransferase 7)
- PGM3 (phosphoglucomutase 3)
- IVNS1ABP (influenza virus NS1A binding protein)
- MLPH (melanophilin)
- GNG11 (G protein subunit gamma 11)
- MFAP5 (microfibril associated protein 5)
- SIK1 (salt inducible kinase 1)
- ACSM3 (acyl-CoA synthetase medium chain family member 3)
- OGT (O-linked N-acetylglucosamine (GlcNAc) transferase)
- PCK2 (phosphoenolpyruvate carboxykinase 2, mitochondrial)
- H2BC5 (H2B clustered histone 5)
- LANCL1 (LanC like glutathione S-transferase 1)
- ADARB1 (adenosine deaminase RNA specific B1)
- FGFR2 (fibroblast growth factor receptor 2)
- HSPA2 (heat shock protein family A (Hsp70) member 2)
- CPS1 (carbamoyl-phosphate synthase 1)
- SH3BP5 (SH3 domain binding protein 5)
- SPTBN1 (spectrin beta, non-erythrocytic 1)
- CACNA2D2 (calcium voltage-gated channel auxiliary subunit alpha2delta 2)
- CAV1 (caveolin 1)
- AKAP9 (A-kinase anchoring protein 9)
- HLTF (helicase like transcription factor)
- IFITM2 (interferon induced transmembrane protein 2)
- PLCB4 (phospholipase C beta 4)
- NAV2 (neuron navigator 2)
- CBS (cystathionine beta-synthase)
- AUTS2 (activator of transcription and developmental regulator AUTS2)

Down-regulated or lower (105):
AKR1B10 HSPB1 CCR2 CCL2 BGN CDC42 ANP32E PFKP HOXA5 GNAS ACTB PBX3 PSMD3 CD52 E2F2 ATAD2 SLC16A3 HLA-DQA1 MELK TACSTD2 BIRC5 KRT8 CYP1B1 SNRPB ACTG2
RCAN2 PRKCD RRM2 DCK LTF CD58 VCAN FGFR3 YBX3 HLA-DQB1 SET INHBA KLF6 TMPO HOPX MYLK IER3 KLK6 ATF3 PPIF CXCL8 ELAVL1 GLIPR1 TMEM38B CCNA2
ADAM28 PRMT1 FKBP5 ACTN1 SNRPE LSR LYZ CLTB PLK1 GABRE WNT5A FABP7 CCNE2 S100A2 S100A9 MCM4 S100A7 CD2 RAB25 KMT5A BHLHE41 EIF5A CHST11 RASGRP1 GZMK
TNFRSF12A CXCL13 KRT7 FILIP1L TAGLN2 CDC25A SERPINE1 IFRD2 TAGLN GATA3 FLNA H2AX MCM10 CLDN7 MYBL2 UBE2S CLU FABP5 HACD3 DHRS2 MMP11 CDC6 JPT1 TWF2 COL10A1
EMP1 TPM1 CCL19 DSP SELL

Gene list: LJP006 SKBR3 24H-dasatinib-10
